Set: CRCGN016_MCF10A.TP53.M_24H:P13
Species: Homo sapiens
Database: Harmonizome dataset Carcinogenome Chemical Perturbation Carcinogenicity Signatures
Description: 5-nitro-o-anisidine 99.09 um perturbation at 24 h in MCF10A.TP53.M (Carcinogenome)
Set type: small molecule perturbation
Association: gene-small molecule perturbation associations by differential expression of gene following small molecule perturbation
Measurement: gene expression by L1000 assay

Increased expression (80):
- CIAO3 (cytosolic iron-sulfur assembly component 3)
- PPP1R13B (protein phosphatase 1 regulatory subunit 13B)
- CXCR4 (C-X-C motif chemokine receptor 4)
- ABCC5 (ATP binding cassette subfamily C member 5)
- AGR2 (anterior gradient 2, protein disulphide isomerase family member)
- ACAA1 (acetyl-CoA acyltransferase 1)
- KDM5D (lysine demethylase 5D)
- ADRB2 (adrenoceptor beta 2)
- EIF1AY (eukaryotic translation initiation factor 1A Y-linked)
- VAMP5 (vesicle associated membrane protein 5)
- PSMD10 (proteasome 26S subunit, non-ATPase 10)
- CADM1 (cell adhesion molecule 1)
- DDX3Y (DEAD-box helicase 3 Y-linked)
- MAP7 (microtubule associated protein 7)
- COMP (cartilage oligomeric matrix protein)
- VGLL4 (vestigial like family member 4)
- CD69 (CD69 molecule)
- SLC22A3 (solute carrier family 22 member 3)
- ZFY (zinc finger protein Y-linked)
- PRELID3B (PRELI domain containing 3B)
- RFX5 (regulatory factor X5)
- DPH2 (diphthamide biosynthesis 2)
- CASP7 (caspase 7)
- TP53I3 (tumor protein p53 inducible protein 3)
- CCNA1 (cyclin A1)
- IBSP (integrin binding sialoprotein)
- ACLY (ATP citrate lyase)
- TIMM17B (translocase of inner mitochondrial membrane 17B)
- ABL1 (ABL proto-oncogene 1, non-receptor tyrosine kinase)
- ZFHX3 (zinc finger homeobox 3)
- TULP4 (TUB like protein 4)
- DRAM1 (DNA damage regulated autophagy modulator 1)
- DUOX1 (dual oxidase 1)
- UTY (ubiquitously transcribed tetratricopeptide repeat containing, Y-linked)
- UPF2 (UPF2 regulator of nonsense mediated mRNA decay)
- HECTD4 (HECT domain E3 ubiquitin protein ligase 4)
- SMIM5 (small integral membrane protein 5)
- ZFC3H1 (zinc finger C3H1-type containing)
- PHKA1 (phosphorylase kinase regulatory subunit alpha 1)
- RHBG (Rh family B glycoprotein)
- SLC26A2 (solute carrier family 26 member 2)
- C1QTNF3 (C1q and TNF related 3)
- DVL3 (dishevelled segment polarity protein 3)
- REV1 (REV1 DNA directed polymerase)
- GPR171 (G protein-coupled receptor 171)
- PRPF39 (pre-mRNA processing factor 39)
- USP9Y (ubiquitin specific peptidase 9 Y-linked)
- VRK1 (VRK serine/threonine kinase 1)
- LOC128966597 (MAL-like protein)
- MYRIP (myosin VIIA and Rab interacting protein)
- OGFOD1 (2-oxoglutarate and iron dependent oxygenase domain containing 1)
- NADSYN1 (NAD synthetase 1)
- FNBP4 (formin binding protein 4)
- NKX2-1 (NK2 homeobox 1)
- PEX11B (peroxisomal biogenesis factor 11 beta)
- DDX5 (DEAD-box helicase 5)
- TIMM22 (translocase of inner mitochondrial membrane 22)
- NT5C2 (5'-nucleotidase, cytosolic II)
- CD8A (CD8 subunit alpha)
- EMILIN1 (elastin microfibril interfacer 1)
- UNC5B (unc-5 netrin receptor B)
- MCM9 (minichromosome maintenance 9 homologous recombination repair factor)
- ASF1A (anti-silencing function 1A histone chaperone)
- NEMF (nuclear export mediator factor)
- RMND1 (required for meiotic nuclear division 1 homolog)
- VSTM4 (V-set and transmembrane domain containing 4)
- SNAI1 (snail family transcriptional repressor 1)
- DCPH1 (damage control phosphatase 1)
- SATB1 (SATB homeobox 1)
- TBPL1 (TATA-box binding protein like 1)
- TRIM22 (tripartite motif containing 22)
- TFCP2L1 (transcription factor CP2 like 1)
- NCOA4 (nuclear receptor coactivator 4)
- ACBD4 (acyl-CoA binding domain containing 4)
- TRMT61B (tRNA methyltransferase 61B)
- ATP5MJ (ATP synthase membrane subunit j)
- EIF2B5 (eukaryotic translation initiation factor 2B subunit epsilon)
- LSM14B (LSM family member 14B)
- LINC02762 (long independently transcribed non-coding RNA 2762)
- NABP2 (nucleic acid binding protein 2)

Decreased expression (67):
C2CD5, KRT14, PUF60, PMM2, HACD3, SCYL3, HMG20B, CCDC86, PRPF4, GTPBP8, SNCA, NUSAP1, CANT1, CD81, PHC1, ETNK1, UBA1, SMC1A, PBX3, MSN, RAB38, PUDP, ZXDC, RIC8A, KXD1,
NANOG, CA2, PSMD8, ARID5A, CAMK1, RNF4, CA9, PIH1D1, TUBB4B, LEFTY2, FAM193A, TAC4, MFSD12, GPR143, ZRSR2, HSPBAP1, KDM6A, SPATA6, PLEKHO2, PCCB, BPNT1, CARS1, PACSIN2, GSPT2, ISYNA1,
ZIC3, GRB14, DHX40, VPS37C, WDR41, MLANA, AP1S2, DCPS, PRPF19, BAG6, YJU2, GPAA1, ALX1, USP9X, HBG1, SUCO, DCLK1
